METRN
Homo sapiens, CM4AI KOLF21J CRISPRi Gene Perturbation Atlas, Harmonizome

Up-regulated genes (184):
PTPN22, SPATA31H1, DLGAP2, SULT2A1, NKX2-6, SPDYE9, KRT20, KLHL41, MAS1, HNF1A, ZBTB18, NTRK2, CYP2A6, APLNR, CATSPERE, PENK, KLF2, CEP97, FBXL8, NGB, MILR1, ABCA4, UFL1, NSMF, BRINP3,
SMIM22, CARD9, ADRA1B, TCEA3, GJB5, CYLC1, GFY, NPIPB8, PLXNA4, IL21R, PKD1, IQCF2, RBP4, RAET1G, PRXL2A, USP24, C7orf57, KHDC1L, KIAA1755, FAM187B, PRODH2, LHX3, LRRC72, MMP13, TRA2A,
GOLGA8Q, MREG, APOL2, RUFY4, STRIT1, TMEM72, MYLK2, APOBEC4, RADIL, EXOC3L4, OR52N1, MRC1, LRRC46, ACTL8, SERPINA12, TMED5, SAA1, S100Z, SELPLG, ERMN, ARR3, CPN2, AMHR2, PNMA6F, ACOX2,
CDKN2C, CELF3, FAM90A12, MISO1, SERPINB3, RTP4, NEUROD1, EML1, HLA-DQB2, UTS2R, CTXND2, OLIG3, GJB4, KNG1, HIF1A, ALPK3, PON1, CCNB3, AMER3, MGAT4D, APOC2, C8orf89, ITGBL1, AKR1D1, TAL2,
GSDMC, TSPAN8, TLR8, HOXD11, PALMD, PODN, CTAGE15, SYNPO2, CAPNS2, NPY2R, LIPC, CYP2W1, UTP18, XYLT1, SLC6A17, CYLC2, TIGIT, IL17D, PAGE2, GPA33, FANCD2OS, MAGEA2, GPR50, FOXA2, TP53I11,
HBE1, SMLR1, RALB, BAK1, LY6G6D, UCP1, P2RX2, ZNF596, ENPP7, FAXC, TTLL8, PLK4, TCF20, DMP1, SLC5A1, MIA, TF, APOL6, WDR45B, GSAP, SERTAD2, DEFA5, PTGS2, IDUA, PLAAT2,
OR52E4, SKOR1, CPNE6, CPB1, ASPDH, TMC2, HSD17B13, DNAJB13, DRD5, FIBCD1, NUTM2F, SPATA31C2, FIMP1, TNR, GCM1, MS4A4A, TGM5, NMUR2, ABCA8, LAPTM5, DEFB109B, PPP1R27, RIBC1, SETD1B, CCDC9B,
ASZ1, SETSIP, CYP8B1, CIMAP1B, SPRN, AJM1, APOA2, RNASE6, TIMD4
